# CPC006 SNGM 6H-phorbol-12-myristate-13-acetate (pma)-10.0

Organism: Homo sapiens
Source: Enrichr library LINCS L1000 Chem Pert
Set type: genes differentially expressed after treatment with a drug or compound
Resource: https://clue.io/

Up-regulated or higher (122):
ABCA5, AGO2, AGRN, AK2, AP1M2, APEH, AQP1, ARHGDIA, ARHGEF3, ARID5B, ASAP3, ASIC2, ATP11A, ATP1A1, ATP2B1, ATP2C1, ATP5F1D, ATXN10, ATXN2L, AZIN1, B4GALT4, BCAP29, BCL2L10, BCR, BDH2,
BICD2, BIRC2, CACNG4, CACNG5, CALM1, CARMIL1, CASP10, CASP6, CCDC106, CCDC144A, CCL5, CCND1, CDK5RAP3, CEBPD, CENPS, CEP131, CEP72, CEP85, CERS4, CHEK1, CLCA2, CLDN7, CLN8, COG5, COL1A1,
CORIN, CPS1-IT1, CST8, CTRB2, DDX28, DERA, DHRS7, DLEC1, DNAI2, EHD1, EHMT1, EIF1AX, EIF4E, EMC7, EPB41L3, ERBB3, ERG, EZH2, FAM149B1, FRZB, GFAP, GINS4, GMCL1, GTF2H2B, GTSE1,
GYPA, HDGFL3, HESX1, HLF, KCNJ1, KIAA0753, KIF2C, KIF5C, KRIT1, KRT4, LAP3, LDB3, LGI1, LLPH, LPGAT1, MAP2K2, MEIS3P1, MLN, MPIG6B, MTMR7, NALF1, NBR1, NCR3, NFKBIA, NRSN2,
NRTN, NUDT21, PCLAF, PHKB, PLS1, PPIL2, PSIP1, PXN, RAD51C, RAP1GAP, RC3H2, SGCB, SH3BP5, TJP1, TMCO1, TNFRSF4, TNK2, TSKU, VGLL4, VPS26C, WDR83OS, ZNF821

Down-regulated or lower (118):
- ABCD1 (ATP binding cassette subfamily D member 1)
- ABCE1 (ATP binding cassette subfamily E member 1)
- ACO2 (aconitase 2)
- ADAMTS7 (ADAM metallopeptidase with thrombospondin type 1 motif 7)
- AFF1 (ALF transcription elongation factor 1)
- AKAP13 (A-kinase anchoring protein 13)
- AKAP7 (A-kinase anchoring protein 7)
- ANAPC5 (anaphase promoting complex subunit 5)
- ANGPT2 (angiopoietin 2)
- APLNR (apelin receptor)
- APLP1 (amyloid beta precursor like protein 1)
- APMAP (adipocyte plasma membrane associated protein)
- ARL3 (ARF like GTPase 3)
- ARMC8 (armadillo repeat containing 8)
- ATP6V0A2 (ATPase H+ transporting V0 subunit a2)
- BBLN (bublin coiled coil protein)
- BNC2 (basonuclin zinc finger protein 2)
- BTD (biotinidase)
- C19orf53 (chromosome 19 open reading frame 53)
- CA9 (carbonic anhydrase 9)
- CALU (calumenin)
- CBLL1 (Cbl proto-oncogene like 1)
- CD247 (CD247 molecule)
- CD55 (CD55 molecule (Cromer blood group))
- CD93 (CD93 molecule)
- CDC14B (cell division cycle 14B)
- CDC16 (cell division cycle 16)
- CDC42 (cell division cycle 42)
- CDKL3 (cyclin dependent kinase like 3)
- CENPN (centromere protein N)
- CEP135 (centrosomal protein 135)
- CETN3 (centrin 3)
- CHIC2 (cysteine rich hydrophobic domain 2)
- CHRD (chordin)
- COPB2 (coat protein complex I subunit beta 2)
- CORO1A (coronin 1A)
- COX7A2 (cytochrome c oxidase subunit 7A2)
- CPM (carboxypeptidase M)
- CYLD (CYLD lysine 63 deubiquitinase)
- DDB1 (damage specific DNA binding protein 1)
- DGCR6L (DiGeorge syndrome critical region gene 6 like)
- DMPK (DM1 protein kinase)
- DNAJB1 (DnaJ heat shock protein family (Hsp40) member B1)
- DPY19L2P2 (DPY19L2 pseudogene 2)
- EDA2R (ectodysplasin A2 receptor)
- EID1 (EP300 interacting inhibitor of differentiation 1)
- ELK4 (ETS transcription factor ELK4)
- EPHB1 (EPH receptor B1)
- EPS8L1 (EPS8 signaling adaptor L1)
- FAM135A (family with sequence similarity 135 member A)
- FASTKD1 (FASTK mitochondrial RNA regulator 1)
- FDPS (farnesyl diphosphate synthase)
- FGA (fibrinogen alpha chain)
- FLJ11292
- FXR1 (FMR1 autosomal homolog 1)
- FZD2 (frizzled class receptor 2)
- GADD45A (growth arrest and DNA damage inducible alpha)
- GATA3 (GATA binding protein 3)
- GFPT1 (glutamine--fructose-6-phosphate transaminase 1)
- GLRX (glutaredoxin)
- GPHN (gephyrin)
- GPR37 (G protein-coupled receptor 37)
- GUSBP11 (GUSB pseudogene 11)
- HADHA (hydroxyacyl-CoA dehydrogenase trifunctional multienzyme complex subunit alpha)
- HLA-DRA (major histocompatibility complex, class II, DR alpha)
- HNRNPD (heterogeneous nuclear ribonucleoprotein D)
- HNRNPH2 (heterogeneous nuclear ribonucleoprotein H2)
- HNRNPL (heterogeneous nuclear ribonucleoprotein L)
- IFRD1 (interferon related developmental regulator 1)
- IGF2R (insulin like growth factor 2 receptor)
- IGFALS (insulin like growth factor binding protein acid labile subunit)
- IL16 (interleukin 16)
- INPP5B (inositol polyphosphate-5-phosphatase B)
- IREB2 (iron responsive element binding protein 2)
- ISL1 (ISL LIM homeobox 1)
- ITCH (itchy E3 ubiquitin protein ligase)
- ITGA4 (integrin subunit alpha 4)
- JMJD7 (jumonji domain containing 7)
- KDSR (3-ketodihydrosphingosine reductase)
- KEAP1 (kelch like ECH associated protein 1)
- KIF3B (kinesin family member 3B)
- KLHL22 (kelch like family member 22)
- KLK8 (kallikrein related peptidase 8)
- KNOP1 (lysine rich nucleolar protein 1)
- LHX1 (LIM homeobox 1)
- LOC440434
- LOC440792
- LSR (lipolysis stimulated lipoprotein receptor)
- MAPKAPK2 (MAPK activated protein kinase 2)
- MPP3 (MAGUK p55 scaffold protein 3)
- MSX1 (msh homeobox 1)
- MYO1F (myosin IF)
- NALF2 (NALCN channel auxiliary factor 2)
- NTRK2 (neurotrophic receptor tyrosine kinase 2)
- NUS1P3 (NUS1 pseudogene 3)
- OR10J1 (olfactory receptor family 10 subfamily J member 1)
- OXCT1 (3-oxoacid CoA-transferase 1)
- PGRMC1 (progesterone receptor membrane component 1)
- PLPBP (pyridoxal phosphate binding protein)
- PLSCR1 (phospholipid scramblase 1)
- PTK2 (protein tyrosine kinase 2)
- PTPRA (protein tyrosine phosphatase receptor type A)
- RBFOX1 (RNA binding fox-1 homolog 1)
- RECK (reversion inducing cysteine rich protein with kazal motifs)
- RPAP1 (RNA polymerase II associated protein 1)
- SEC61A2 (SEC61 translocon subunit alpha 2)
- SNTB2 (syntrophin beta 2)
- SPAG7 (sperm associated antigen 7)
- STK39 (serine/threonine kinase 39)
- TAF6 (TATA-box binding protein associated factor 6)
- TAPBPL (TAP binding protein like)
- TIMCC (TIM double twin CX3C motif chaperone)
- TIMM17B (translocase of inner mitochondrial membrane 17B)
- TMEM230 (transmembrane protein 230)
- TMEM258 (transmembrane protein 258)
- TMEM97 (transmembrane protein 97)
- TOX (thymocyte selection associated high mobility group box)
- WSB1 (WD repeat and SOCS box containing 1)
